Organism: Homo sapiens
Source: CM4AI KOLF21J CRISPRi Gene Perturbation Atlas, Harmonizome

Up-regulated genes (427):
MORC1, PROX1, MEGF6, TDRD12, IGFL4, MLLT6, PAPLN, RAB3IL1, CD247, ANGPTL8, SPIN2B, ARID2, EGLN1, MFAP3L, PRLR, SLC4A4, ZNF667, KRABD3, MAT1A, MTCP1, RCSD1, KCNH1, PLCB1, ELFN1, ZBTB41,
SYTL1, RHOBTB2, HAVCR1, NPIPB2, PGCKA1, C3AR1, GOLGA6L10, DPPA5, CNBD2, ZFYVE19, SPATA45, PCED1A, REC114, OLIG1, MX1, CCNC, IL17RB, VEGFC, DYRK3, ZSCAN16, SLC25A30, CNGA4, RPAP3, CD27, GPRC5C,
ENTPD2, DENND3, HFE, C5orf46, SMIM24, MFNG, PPP4R4, CNPY4, RAD21L1, NOL6, RCN3, LRRTM1, SMPDL3A, CYP26A1, AOAH, WIF1, TNFRSF25, SUN2, GFRA1, HDAC11, HNRNPA1L2, CAPZA2, DGAT2, MLST8, PRRT1,
GABRD, JAKMIP3, LTBR, UBXN8, ANKDD1B, COL12A1, MEI1, PLCXD3, RIN2, BTBD18, MUC1, AGPAT3, BEST1, ATF2, TMEM253, PEX11A, C5AR1, HHAT, LRRC1, VTCN1, IFFO2, IRX3, SLFN5, IQUB, ITGAM,
SEZ6L, NICN1, GAS7, KLHL35, MTM1, RPA4, IRF6, ALG8, PEX3, CRIP2, TGM2, MYEOV, OLFM3, ANGPT4, MOK, PMM1, ZNF114, AKR1C2, NPM2, HHIPL1, CD4, TMEM215, MINAR1, CPA6, KCNK7,
IL20RB, IGSF11, MTMR6, PI15, KCNQ1, UPK3A, PRPH2, HAAO, IGSF6, ADGRE5, LRIG2, NUAK2, LRRC61, PTPRB, ACTR5, TASP1, MLKL, FGF18, ESYT3, TEX11, RIMBP2, KCNB2, HPSE2, MAP3K5, ATF7IP2,
CALHM2, CCNE2, CAPN10, PSD2, HPSE, PGM2, PRDM2, AIFM3, CFAP221, S100G, PHLDA3, VIPR1, RND1, DKKL1, HINFP, EOLA1, RAB9B, OR2AT4, ACMSD, TBP, CR1, BLNK, CCDC60, COG1, TMEM130,
CYP27C1, ETV2, GRAPL, ABCC12, DCAF12L1, CD72, SLC44A5, FOCAD, CLSTN2, IL18BP, PPP6R2, SMCHD1, FCGBP, TOR4A, MAPRE3, SHBG, ZNF792, SPRED1, RLN1, RAI1, DUSP4, CEBPG, PRSS12, SH3TC2, GNAT3,
GOLGA8A, MELTF, CHD9NB, SMIM17, VN1R1, TMEM191C, RITA1, FOXR1, ZNF324B, NCEH1, CDHR5, BANK1, SHANK1, DNAH10, FBLL1, CFAP141, BCL6, LOXL4, ZBTB45, KBTBD8, FSTL5, UTF1, PTGER3, ASIC2, CIITA,
RAB40A, AGBL4, POP7, RIPPLY2, ARHGAP24, MTMR11, UBE2QL1, TPPP3, SH2D4B, SFTPD, TIGD1, THNSL2, ACTA2, ANKRD37, SNAI1, TEPSIN, YME1L1, EDN3, KCTD12, MAP2K7, PSMB9, ZC3H11C, ADGRF3, MYPOP, CHN1,
GHDC, TNNC1, CAV2, SPAM1, RAB24, FBXO4, CTXN1, LTF, LTB, IFT70A, ACER3, TTBK1, CMKLR2, PUS3, RCOR3, ARSA, OR2A7, DPEP3, FKBPL, PCDH10, ZNF239, TSKS, TWIST1, OSBPL7, TAX1BP1,
PROM2, ZNF502, LMTK1, IL6R, NBPF3, SAXO2, MMP21, TMEM106A, TTYH3, C17orf113, ADAM28, GRIK3, SLC16A13, ATOSB, HSPA4L, MTHFSD, ZNF568, NIBAN3, ADGRG6, LHCGR, CRTC2, ZPLD1, C2, WFDC1, ABCG5,
CCDC81, STOX1, NUP160, GNB3, STAT5A, ELAC1, PAOX, PAX2, INPP1, PMS2, ZMYND10, XKR3, PWWP3B, CLDN23, KLK6, TMPRSS11F, CDKN1A, MARCHF4, CKM, LIMCH1, ADGRL4, TMPRSS2, GALNTL6, DPPA2, CERS5,
STAT4, JMJD1C, ATP5F1E, ACAD11, IDNK, OR2AG2, ZNF415, PHYKPL, SOX1, UBE2D4, RETREG1, CREB5, PLA2G4B, ACTL6B, IPCEF1, CCDC166, AOX1, STPG4, H4C2, RBBP5, HSF5, HYOU1, FYB2, EPPIN, PLAT,
PTPRR, CCR3, TLR2, HIKESHI, JHY, LGR4, CHGA, PLK5, LY6G6C, TXLNB, FOXS1, ADGRB1, AOC2, SYT15B, IKBKE, PSD4, DRC7, RASSF5, BHMT, PKP4, FKBP1A, DNAI1, ARHGDIB, WNT5A, GCOM1,
ZWILCH, C3orf62, IL17RA, CRELD1, CPLANE2, ZBTB5, SPAG17, TEX52, NCKAP1L, PICALM, NXPH4, NRL, CREG1, TNFSF9, FHAD1, AKTIP, SEMG1, CERCAM, RRH, AAMDC, CD7, CCDC177, DNAH14, NXNL2, FAM151B,
FAM216B, RXRA, LOC124904942, TMEM269, CAMK2A, PROC, SPINK1, CD109, TRABD2A, PPARA, BTN3A1, MAFF, ZGLP1, AIFM2, ITLN2, CSGALNACT1, STBD1, SLC23A1, ADM5, EXD1, FRS3, PLA2G7, PTCH1, FNDC7, MARCOL,
TMEM81, GPATCH1

Silenced gene: GTF2E1
